Organism: Homo sapiens
Source: Enrichr library LINCS L1000 Chem Pert
Set type: genes differentially expressed after treatment with a drug or compound
Resource: https://clue.io/

Up-regulated or higher (138):
SNCA SMARCA4 TAX1BP1 EDNRB C5 AP3D1 ADAM11 RBM15B CRY2 QTGAL JUN EPOR ABCF2 ARHGEF3 EMC7 BIRC2 DNMT3L WASHC3 OAT PPP3CB ADH1B VAV3 GRN ACSF2 ANP32A
ACTG1 GHR FGF21 NOTCH1 KLHL9 CDHR1 CLCC1 FOXRED2 MAIP1 CDH3 ABI3BP CDC14B DYNC1LI2 GRID2 NKAPD1 ASRGL1 CACNG5 ATXN10 ADH5 AURKB NR2F6 STX1A SMC1A CEBPD TLCD3A
MSX1 PLCE1 CEP76 MPIG6B IGHM C11ORF48 MNAT1 TRAPPC3 CCND2 CCL25 ABR CFH RAP1GAP CLEC4A CDH15 ACVR1 APOE UBQLN2 CNTN1 DTL CAMKK2 ERLIN1 PTK2B DCAF11 COL1A1
PRKAG2 UNC93B1 HEMK1 ENPP1 EDEM3 CBX4 EHD1 LOXL1 UGT8 AASS CPD AP2S1 CLEC11A NAXD NPBWR2 EPM2A CACYBP CYP2R1 GTF2H3 ADCY2 MVB12B ALDH1L1 HSD17B11 APEH ADCYAP1
CHRNA9 EIF3M TAF1A TJAP1 PKP3 UBE2C CETN1 PAX4 TBC1D9B PUDP ARHGEF15 PHKB CCDC106 MARS1 ABCC6 LAP3 ABI2 FBXL12 EI24 RAD50 VWA7 CRBN CHMP4A AKR1C2 CA14
ETV2 CRTC3 ACP1 CBLL1 FSCN1 HNF4G EZH1 AMDHD2 KIF2C BAX NOSIP ELAVL1 TCP11L1

Down-regulated or lower (44):
- ABHD6 (abhydrolase domain containing 6, acylglycerol lipase)
- ACOX1 (acyl-CoA oxidase 1)
- AHCYL2 (adenosylhomocysteinase like 2)
- ANAPC5 (anaphase promoting complex subunit 5)
- AP2B1 (adaptor related protein complex 2 subunit beta 1)
- ARHGAP33 (Rho GTPase activating protein 33)
- ARL1 (ARF like GTPase 1)
- CAPRIN2 (caprin family member 2)
- CCDC33 (coiled-coil domain containing 33)
- CCDC40 (coiled-coil domain 40 molecular ruler complex subunit)
- CCL5 (C-C motif chemokine ligand 5)
- CHRNA4 (cholinergic receptor nicotinic alpha 4 subunit)
- CLINT1 (clathrin interactor 1)
- CLTB (clathrin light chain B)
- CNOT4 (CCR4-NOT transcription complex subunit 4)
- COPB2 (coat protein complex I subunit beta 2)
- COX5B (cytochrome c oxidase subunit 5B)
- CTTN (cortactin)
- DICER1 (dicer 1, ribonuclease III)
- DPP6 (dipeptidyl peptidase like 6)
- DTNA (dystrobrevin alpha)
- EED (embryonic ectoderm development)
- EIF4EBP1 (eukaryotic translation initiation factor 4E binding protein 1)
- EIF5A (eukaryotic translation initiation factor 5A)
- EPRS1 (glutamyl-prolyl-tRNA synthetase 1)
- ERCC5 (ERCC excision repair 5, endonuclease)
- FKBP1A (FKBP prolyl isomerase 1A)
- FLNB (filamin B)
- GM2A (ganglioside GM2 activator)
- GNA11 (G protein subunit alpha 11)
- GPX7 (glutathione peroxidase 7)
- GUCY1A2 (guanylate cyclase 1 soluble subunit alpha 2)
- H2AC4 (H2A clustered histone 4)
- H2AC6 (H2A clustered histone 6)
- HBB (hemoglobin subunit beta)
- HNF4A (hepatocyte nuclear factor 4 alpha)
- IER3IP1 (immediate early response 3 interacting protein 1)
- IKBKE (inhibitor of nuclear factor kappa B kinase subunit epsilon)
- LPGAT1 (lysophosphatidylglycerol acyltransferase 1)
- MRPL19 (mitochondrial ribosomal protein L19)
- NCK2 (NCK adaptor protein 2)
- NRP1 (neuropilin 1)
- PAICS (phosphoribosylaminoimidazole carboxylase and phosphoribosylaminoimidazolesuccinocarboxamide synthase)
- TMEM242 (transmembrane protein 242)

Set: CPC001 PC3 24H-arp 101-10.0
